Set: CPC017 HT29 6H-pkc-412-10.0
Species: Homo sapiens
Database: Enrichr library LINCS L1000 Chem Pert
Set type: genes differentially expressed after treatment with a drug or compound
Resource: https://clue.io/

Up-regulated or higher (36):
- EIF4E (eukaryotic translation initiation factor 4E)
- PLEKHH3 (pleckstrin homology, MyTH4 and FERM domain containing H3)
- CDC20 (cell division cycle 20)
- HOMER2 (homer scaffold protein 2)
- MYO1F (myosin IF)
- CASP1 (caspase 1)
- CLDN7 (claudin 7)
- KIRREL1 (kirre like nephrin family adhesion molecule 1)
- RAC2 (Rac family small GTPase 2)
- BATF (basic leucine zipper ATF-like transcription factor)
- RHPN1-AS1 (RHPN1 antisense RNA 1)
- KCTD5 (potassium channel tetramerization domain containing 5)
- ATXN2L (ataxin 2 like)
- CD47 (CD47 molecule)
- CPS1 (carbamoyl-phosphate synthase 1)
- CIAPIN1 (cytokine induced apoptosis inhibitor 1)
- CLN8 (CLN8 transmembrane ER and ERGIC protein)
- DSG2 (desmoglein 2)
- CERS4 (ceramide synthase 4)
- FDFT1 (farnesyl-diphosphate farnesyltransferase 1)
- EMC7 (ER membrane protein complex subunit 7)
- MAOB (monoamine oxidase B)
- ALDH18A1 (aldehyde dehydrogenase 18 family member A1)
- DHRS7 (dehydrogenase/reductase 7)
- NCKAP1 (NCK associated protein 1)
- SYK (spleen associated tyrosine kinase)
- PCLAF (PCNA clamp associated factor)
- APOE (apolipoprotein E)
- CARMIL1 (capping protein regulator and myosin 1 linker 1)
- PHKB (phosphorylase kinase regulatory subunit beta)
- ATXN10 (ataxin 10)
- BHLHE40 (basic helix-loop-helix family member e40)
- ART1 (ADP-ribosyltransferase 1)
- ADH5 (alcohol dehydrogenase 5 (class III), chi polypeptide)
- GNAI2 (G protein subunit alpha i2)
- CCL17 (C-C motif chemokine ligand 17)

Down-regulated or lower (20):
ABCA1 ADRB1 AKAP13 ALPK3 ANK1 ANK2 AURKA BDH2 BRD3OS CREBBP DPP6 GAPDH GFRA2 KERA LDLRAD4 NSUN6 OLFML2B PLA2G2E PSMG1 TRAM2
